# 3hr dantrolene

Organism: Rattus norvegicus
Source: Enrichr library TG GATES 2020
Set type: genes differentially expressed in rat or human cells and tissues after a compound
Resource: https://toxico.nibiohn.go.jp/english/

Genes (228):
Cdc23 Fmo3 Inhba Eps8 Pla2g12a Pkdcc Cldn25 Rrp12 Adh1c Cobl Lmo7 Kif23 Chka Sds Eppk1 N4bp2l1 Arrdc3 Zcchc24 Klf9 Kcnh1 Slc16a10 Ammecr1l Cyp4b1 Xbp1 Fasn
Osgin1 Nfe2l2 Ube2h Adra2b Coq10b Ppargc1b Rab30 Khnyn Irf6 Gpatch4 Klf13 LOC102546992 AMD2 Nfyb Slc12a3 Akr1c1 Nr1h4 Dusp6 Edem1 Pdzrn3 Pank3 Gadd45b Marveld1 LOC102555400 Mtus1
Lin7a Il6r Spsb1 Gpsm2 Cfap20 Ccser2 Fabp5 Socs2 Por Scd Acadsb Csnk1d Inpp5f Lyst Got1 Wasl Amigo3 RT1-Ba Fam111a Tjp1 Caprin2 Ddx17 Pigu Pptc7 Ahctf1
Hspa13 Jmjd1c Tppp Foxa2 Rad17 Trmt61a ALDR5 Cdc37l1 Akap8l Tsr1 Arhgap6 Acaca Tbc1d14 Ptpdc1 Nfya Slc2a1 Cks1b Polg2 Map3k20 Cyp26a1 Fkbp5 Washc4 Ube2g2 Pcsk9 Rsrp1
Tat Tcf7l2 Mvd Bcar3 Slc25a29 Ugt2b1 Slc25a15 Arl11 Eif1a Pxmp4 Id4 Rt1-ec2 Phlda3 Thoc5 Mfhas1 Lss Svil Dipk2a Tsku Anks4b Rec114 Hdhd3 Med13 Lpin1 Gne
Rtp3 Ell2 Fdft1 Adgrl2 Mtss1 Wnt4 Trib3 Eepd1 Foxo1 Ccn2 Taf4b Sgsm2 Ankrd33b Lmnb1 Pcdh20 Rhobtb1 Ndst1 Cd200r1l Sdc4 Dcaf13 Adora2b Kcnj8 Ldaf1 Atxn7l1 Prkag2
Upf2 Lamc1 Evi2b Tcf21 Itsn1 Mfsd2a Zfp697 Rnf144b Ctdspl Oaf RGD1559600 Prdm10 Acvr1 Lysmd2 Zfp354a Nfe2 Irgm2 Atp1b1 Spring1 Ppcs Palmd Cers6 Bcl2l11 Acer2 Thrb
Ttpal Spata13 Mtmr7 Sgms1 Acmsd Raph1 Dnaaf9 Meis1 Arfgap3 Itga6 Chd7 Lratd2 Nampt Retreg1 Plxna2 Srsf4 Foxp1 Idi1 Onecut2 Acsm5 Ppfibp2 Gpr146 Shld2 Gcnt2 Myorg
Nr3c1 Sorl1 Zfp385b Pcp4l1 Gucy1b1 Cntn5 Slc25a25 Xiap Helz2 Uba5 Slc25a32 Gar1 Mbnl2 Baiap2l1 Rnf144a Fem1a Alpl C12h12orf76 Foxa3 Spsb4 Lrrfip1 Usp2 Omd Dnajb9 Lpar6
Arid4b Nedd9 Gramd4
